Gene set: Imiquimod (maleate)_Panc 03.27
Species: Homo sapiens
Database: Harmonizome dataset Tahoe Therapeutics Tahoe 100M Perturbation Atlas
Description: Imiquimod (maleate) perturbation in Panc 03.27 cell line (Tahoe Therapeutics)
Set type: drug perturbation
Association: gene-drug perturbation associations by differential expression of gene following drug perturbation
Measurement: gene expression by RNA-seq

Increased expression (100):
- MYO6 (myosin VI)
- FUT8 (fucosyltransferase 8)
- FNDC3B (fibronectin type III domain containing 3B)
- MAP4K4 (mitogen-activated protein kinase kinase kinase kinase 4)
- TSC22D2 (TSC22 domain family member 2)
- MACF1 (microtubule actin crosslinking factor 1)
- HSP90AB1 (heat shock protein 90 alpha family class B member 1)
- DSCAM (DS cell adhesion molecule)
- UBE2H (ubiquitin conjugating enzyme E2 H)
- FMNL2 (formin like 2)
- PICALM (phosphatidylinositol binding clathrin assembly protein)
- ITGA2 (integrin subunit alpha 2)
- KMT2E (lysine methyltransferase 2E (inactive))
- NPEPPS (aminopeptidase puromycin sensitive)
- UGCG (UDP-glucose ceramide glucosyltransferase)
- UBA6 (ubiquitin like modifier activating enzyme 6)
- ARID4B (AT-rich interaction domain 4B)
- PRRC2C (proline rich coiled-coil 2C)
- DSG2 (desmoglein 2)
- TRIO (trio Rho guanine nucleotide exchange factor)
- SLMAP (sarcolemma associated protein)
- RPL21 (ribosomal protein L21)
- LAMB3 (laminin subunit beta 3)
- CLIP4 (CAP-Gly domain containing linker protein family member 4)
- PTK2 (protein tyrosine kinase 2)
- AKT3 (AKT serine/threonine kinase 3)
- NCKAP1 (NCK associated protein 1)
- JMJD1C (jumonji domain containing 1C)
- NPM1 (nucleophosmin 1)
- MBOAT2 (membrane bound glycerophospholipid O-acyltransferase 2)
- TFG (trafficking from ER to golgi regulator)
- MEF2A (myocyte enhancer factor 2A)
- FGD4 (FYVE, RhoGEF and PH domain containing 4)
- GOLGA4 (golgin A4)
- P4HA1 (prolyl 4-hydroxylase subunit alpha 1)
- RICTOR (RPTOR independent companion of MTOR complex 2)
- MAML2 (mastermind like transcriptional coactivator 2)
- SAMD4A (sterile alpha motif domain containing 4A)
- NFAT5 (nuclear factor of activated T cells 5)
- ZNF292 (zinc finger protein 292)
- ITCH (itchy E3 ubiquitin protein ligase)
- RNF145 (ring finger protein 145)
- JARID2 (jumonji and AT-rich interaction domain containing 2)
- BBX (BBX high mobility group box domain containing)
- RIOK3 (RIO kinase 3)
- NAV2 (neuron navigator 2)
- PDE8A (phosphodiesterase 8A)
- KDM6A (lysine demethylase 6A)
- RCOR1 (REST corepressor 1)
- ELF2 (E74 like ETS transcription factor 2)
- LUC7L3 (LUC7 like 3 pre-mRNA splicing factor)
- TMF1 (TATA element modulatory factor 1)
- ZNF148 (zinc finger protein 148)
- PPP6R3 (protein phosphatase 6 regulatory subunit 3)
- ERO1A (endoplasmic reticulum oxidoreductase 1 alpha)
- BRD4 (bromodomain containing 4)
- ERRFI1 (ERBB receptor feedback inhibitor 1)
- PUM2 (pumilio RNA binding family member 2)
- PDIA6 (protein disulfide isomerase family A member 6)
- FHIP1A (FHF complex subunit HOOK interacting protein 1A)
- YAP1 (Yes1 associated transcriptional regulator)
- AKAP13 (A-kinase anchoring protein 13)
- SETD5 (SET domain containing 5)
- OGA (O-GlcNAcase)
- G0S2 (G0/G1 switch 2)
- RASA2 (RAS p21 protein activator 2)
- PARD3 (par-3 family cell polarity regulator)
- APLP2 (amyloid beta precursor like protein 2)
- DLG1 (discs large MAGUK scaffold protein 1)
- WAC (WW domain containing adaptor with coiled-coil)
- ATP13A3 (ATPase 13A3)
- RPS3 (ribosomal protein S3)
- PDS5B (PDS5 cohesin associated factor B)
- GRB10 (growth factor receptor bound protein 10)
- CCNY (cyclin Y)
- MKLN1 (muskelin 1)
- MYO5B (myosin VB)
- DYRK1A (dual specificity tyrosine phosphorylation regulated kinase 1A)
- PPFIBP1 (PPFIB scaffold protein 1)
- TPM3 (tropomyosin 3)
- ABTB2 (ankyrin repeat and BTB domain containing 2)
- TNIP1 (TNFAIP3 interacting protein 1)
- FXR1 (FMR1 autosomal homolog 1)
- MED13L (mediator complex subunit 13L)
- KDM2A (lysine demethylase 2A)
- DIAPH1 (diaphanous related formin 1)
- PTPN12 (protein tyrosine phosphatase non-receptor type 12)
- LPP (LIM domain containing preferred translocation partner in lipoma)
- RBPJ (recombination signal binding protein for immunoglobulin kappa J region)
- VEGFA (vascular endothelial growth factor A)
- LMO7 (LIM domain 7)
- TAF15 (TATA-box binding protein associated factor 15)
- SMURF1 (SMAD specific E3 ubiquitin protein ligase 1)
- FNIP1 (folliculin interacting protein 1)
- FN1 (fibronectin 1)
- DNAJC3 (DnaJ heat shock protein family (Hsp40) member C3)
- AFDN (afadin, adherens junction formation factor)
- PELI1 (pellino E3 ubiquitin protein ligase 1)
- FLNB (filamin B)
- ITGB1 (integrin subunit beta 1)

Decreased expression (100):
GAPDH, RPL35A, EGR1, HLA-C, LOC112694756, PLAT, GPRC5A, RNF213, NCOA7, TPT1, SMC4, MUC4, LOC102724023, PLSCR1, HLA-B, FTH1, TPM4, RPL23, KRT19, THBS1, PARP14, SEMA4B, RPLP1, EFNA5, HSPA5,
CD55, RPS24, ITGA3, RPL34, OSMR, MUC16, CANX, IFI16, EZR, DDX5, ARF1, AHNAK, ARL6IP1, EEF2, DTX3L, SERPINB1, IL1RAP, TXNRD1, CAV1, TMSB10, BIRC3, ITGB4, ANXA2, BTG1, TACSTD2,
PLEKHA7, DOCK1, DPYD, IFITM1, IFI44, SENP5, TUBB, SDC4, RPS20, TUBB4B, IFI27, ZBTB20, COPB2, ACTG1, DIAPH3, ANKRD1, ETV6, ASPM, TAF1D, RPS28, TGM2, S100A6, KLF6, SAMD12, EGFR,
NCEH1, RPS19, HMGA1, KIF5B, TRAPPC9, WARS1, EIF1, VTI1A, KPNB1, TC2N, RRBP1, RPS5, NUSAP1, RPL38, VCL, JUN, TAPBP, MBNL2, CAVIN1, RAD21, RTN3, SPIDR, WDR1, PLEC, C3
